Gene list: ARPC4
Species: Homo sapiens
Database: Harmonizome dataset LINCS L1000 CMAP CRISPR Knockout Consensus Signatures
Description: actin related protein 2/3 complex, subunit 4, 20kDa. This gene encodes one of seven subunits of the human Arp2/3 protein complex. This complex controls actin polymerization in cells and has been conserved throughout eukaryotic evolution. This gene encodes the p20 subunit, which is necessary for actin nucleation and high-affinity binding to F-actin. Alternative splicing results in multiple transcript variants. Naturally occurring read-through transcription exists between this gene and the downstream tubulin tyrosine ligase-like family, member 3 (TTLL3), which results in the production of a fusion protein. [provided by RefSeq, Nov 2010] (NCBI Entrez Gene Database, 10093)
Link: https://ncbi.nlm.nih.gov/gene/10093
Set type: gene perturbation
Association: gene-gene associations by differential expression of gene A following perturbation of gene B
Measurement: gene expression by L1000 assay

Increased expression (250):
AKR1C2, NEBL, AKR1C1, BAMBI, TNS3, TGM2, BMP2, CES1, CTSH, TRIM29, RBM47, NRIP1, PFKFB3, PPIF, INSR, HSPA1A, GPX2, SCPEP1, C14orf132, HACD3, IRS2, SMAD3, PSCA, GABRP, S100A8,
ACOT9, DIPK1A, HNMT, ASPN, ITGB4, STC1, MID1, CSNK1E, PLXNB1, LRIG1, NAMPT, GLA, GSTZ1, TCTA, SEC14L1, ADAMTS5, S100A9, PDHA1, DEFB1, NINJ1, PIR, KIF14, BCHE, TACC2, MMP1,
STC2, SPRY2, EPS8L2, UCHL1, ASS1, HPGD, PLA1A, SAA4, ZFP36, ZNF12, ARNT2, GLUL, AGT, CXCL5, CLDN10, KCNJ16, SETD5, SDC2, BTF3P11, DNM1L, CLEC2B, TUBA4A, CP, S100P, PLAAT3,
SALL1, S100A12, NRCAM, SULT1C2, PLXNA1, TBL1X, NUP85, KCNJ15, INAVA, ANXA10, HOMER1, SGK1, CYC1, MAFB, PLPP2, MET, HAMP, MS4A6A, MCCC2, ETV5, NTRK2, APOL1, STUB1, ADSL, DST,
CXCR4, DIO1, HSPA2, EDNRB, PSMB8, AMPH, RIN2, VSNL1, EFHD1, TFPI2, ASXL2, SASH1, CYP2A6, CYP4B1, SAMD4A, IRAK1, PDE8B, SLC7A1, OXTR, FGA, TACSTD2, ALDH2, HAL, PNN, DIAPH2,
SNRNP70, PRKD2, CCN3, TRIB3, GLDC, EML3, DKK1, CHPT1, STK26, PPARGC1A, CDK5RAP3, GNA13, AKR1B10, PPL, ACSL1, PPP2R2B, SUV39H1, C4BPA, PTN, SLC27A2, ZMIZ1, CCL4, FPR1, TLR4, NR2F1,
BCAP31, MOXD1, ACD, TRIP6, GOLGA8H, ALOX5AP, TJP2, TMX4, LGALS8, CX3CR1, FOXG1, PTGER3, PCDH9, KRT15, FZD5, RNASET2, PLLP, TBC1D8, LGR4, ETV1, IL6, TMPRSS4, HOXB6, KRT7, NAV2,
OSBPL3, ADIPOR2, SDS, TXNDC9, PURA, HSPB8, EPHA2, GPR143, CHST11, AKR1B1, ANXA2, INHBB, NPY1R, GAB2, SNX13, SLC16A5, UBL3, ADGRL2, SERPINA1, ANOS1, C1QB, NDUFV1, TM4SF4, TMEM176B, MAD1L1,
RIDA, LAMB3, CXCL6, MICAL1, COL4A3, MITF, FAM50A, LEPROT, DMD, CBS, AGRN, USP22, CRP, EPRS1, FGL1, SPATS2L, TIMM13, EIF3K, ENTPD1, MNDA, WIPI1, FUT9, MME, TRIOBP, MAN1C1,
PIEZO2, HSD17B2, ADAP1, KBTBD11, WDR6, ACADVL, POSTN, DKFZP586I1420, OSBPL9, GAREM1, MFAP3L, LIF, MYO5C, ZBTB16, SLIT2, SSH3, IGF1R, AKR1C3, PUM1, ME2, RELB, TBX2, DNAAF5, WWOX, RBMS1

Decreased expression (250):
GUSBP3 DLK1 CRIP1 DEGS1 ARID4A TOB1 CXCL2 TMEM158 MDK NPR3 FST STK10 THBS1 CCNE2 IFI6 PRKAR2B EIF5A NVL PEG3 GLIPR1 GUCY1A1 BEX3 TSPAN13 TUBB6 PRR7
LYPLA1 JCHAIN NIBAN1 RAD23B PDIA3 AK4 RGS10 C1orf115 GAS1 SKIC8 CD34 TMSB15A UAP1 CRABP2 LCP1 PENK CLCA1 MB ANXA6 CYP51A1 IFI27 PLEKHF2 CASP8 CTNNAL1 PDZK1IP1
MICAL2 RBM48 ISG15 LYZ MALL ZNF652 GUK1 XIC SEC23A GNPTAB SERPINE2 LMNB1 RNF11 HOXC6 REEP1 PTP4A1 CRIP2 ZNF264 CNN3 CTTN ECI2 NRIP3 ITGAE SPATS2 SOX11
ATP8B1 DLST CDKN2C NRN1 FAM171A1 SPTSSA PRKACB SUCO IL7R BPHL LGALS2 TAGLN ZNF160 BAX PPP3R1 KIF20A PRSS21 DDX60 TPM4 KDM3A MLF1 AHNAK PLAGL1 HMGB2 CD200
SLC26A2 NPTX2 STEAP1 TUBB2A TUBA1A PLAT ABHD18 TIMM22 SSBP2 OAZ1 BMI1 LRRC15 AKAP12 CD52 ATP2A3 ARHGAP25 TENT5C SVIL MSMO1 PDP1 ZNF329 DGKA ADI1 ACAT2 LEF1
PPP2R3C TBCC HIRA CLEC11A ACTN2 ARPC3 DENND5A SPARCL1 MYBL1 PDGFC CCNG2 G3BP2 DNAJC7 CGA ODC1 RNF144A TSPAN1 CTSZ MX1 GFOD1 YPEL1 PRKCQ HNRNPA0 PCSK1N BEX4
EEF1A2 MFAP2 TPM2 TAGLN2 TSC22D1 CRELD2 ACE2 SLN BLTP2 GATAD2A TSPAN5 SLC35A3 FBXL5 CPB1 SRC XPNPEP1 MMP9 AKAP8L DIP2A TMEM14B SAR1B ACTL6A CAV1 ZBTB20 HACD2
FRZB PAK1IP1 H2BC12 EIF1B RARRES1 CDC45 ZNF665 DIAPH1 MZB1 NYNRIN SLC6A8 SI DAPK1 GLS BCL11B RBBP5 H1-0 FABP1 FOLR1 FBLN5 GMPR OAZ3 PCK1 REG3A HOXC10
RPS26 ACTR2 NUSAP1 GPA33 CENPU RANBP9 RIOK3 CD58 KANSL2 HTRA1 COPS4 WASF1 PLA2G12A SLC25A14 AQP3 BNIP3 SPINK2 DNAJC12 NEFH TNFSF4 RPS6KC1 KIF5C NSG1 JAM3 LIMA1
GCG UNC13B PLIN3 MORF4L1 OAS3 FN1 WLS OCRL GLTP ITM2A TNFRSF17 CHN2 ARHGEF3 ANPEP MED17 CD48 RBM34 SERTAD2 CHD1 HK2 ATP2B4 TRIM16 PFDN6 RPP40 PPP2R3A
